Organism: Homo sapiens
Source: Harmonizome dataset Tahoe Therapeutics Tahoe 100M Perturbation Atlas
Set type: drug perturbation
Association: gene-drug perturbation associations by differential expression of gene following drug perturbation
Measurement: gene expression by RNA-seq

Increased expression (100):
SMYD3 ATM SQSTM1 UMAD1 DSCAM NIPBL IGFBP3 BASP1 HIVEP2 ITGA2 DNER TAF1D SOD2 PRKCA GOLGA4 FNIP1 IMMP2L GPC6 INTS6 MBNL2 SVIL BCAS3 FER HSPA8 ANKHD1
ATP2B1 AHR EEF2 SEMA3C ZSWIM6 ATXN1 CANX CTNNB1 HSP90B1 FRYL EEA1 SMAD3 OXSR1 DYNC2H1 NBEA ARHGEF28 HNRNPU YAP1 GBE1 CCDC91 FMNL2 PHLDB2 RBM39 TBC1D5 PRH1
HMGA2 AKAP9 ANXA1 PIBF1 PHF3 ABTB2 MAP3K5 OSBPL8 SPIDR BTBD7 OSMR MATR3 ARL15 MYO9A WAC ARHGEF12 ZC3H13 VPS13C RALGAPA2 CLTC PLOD2 RSRP1 CREBRF CENPP AFF4
SCAPER NPM1 FAM13A KMT2A IGF2 COMMD10 RDX BDP1 GOLGB1 RB1CC1 TLE4 CALU DDX5 CCNH CLINT1 TTC17 NPHP3 PAPOLA CTR9 STXBP1 SAMD4A RNF213 PARP4 NPAT GLG1

Decreased expression (100):
GAPDH, VIM, TMSB10, ZC3HAV1, POTEF, MAP4K4, PTMA, PITPNC1, CD44, ANGPTL4, PKM, ACTR2, LRRFIP1, UACA, CALM1, LDHA, B2M, AKAP12, ANXA2, PRSS23, APBB2, RTN4, ENO1, SEPTIN7, TPM4,
DCBLD2, JMJD1C, DDX60, MAP1B, THSD4, SMC4, PGK1, RPS23, RBM25, NUCKS1, ACTG1, UGCG, SREK1, PMAIP1, ERBIN, S100A6, IFIT2, MT2A, DEK, HILPDA, KCNMA1, SH3KBP1, PFN1, HLA-A, CAP1,
MAP3K2, LGALS1, VDAC1, FOSL1, ERC1, RPS6KC1, ACER3, BIRC6, SETD5, BPTF, CDYL, RPS25, TM4SF1, HMGA1, PTPN14, S100A9, RSAD2, PARD3, PODXL, CCDC50, MSN, TOP2A, DYNC1H1, ATP13A3, YBX3,
RPL35A, UBE2H, IGF2BP3, ZBTB7A, PHLDA1, TPX2, MAPKAP1, GPATCH2L, OASL, TMEM161B, TXN2, H1-0, SDC4, RPL11, WWC1, FNDC3A, CXCL8, ARHGAP18, PNRC1, LDLR, PPIG, DENND5B, ATF7IP, CDC42BPA, PPFIA1

Gene list: AZD-8055_SW 1271
AZD-8055 perturbation in SW 1271 cell line (Tahoe Therapeutics)
